Organism: Homo sapiens
Source: Harmonizome dataset LINCS L1000 CMAP CRISPR Knockout Consensus Signatures
Set type: gene perturbation
Association: gene-gene associations by differential expression of gene A following perturbation of gene B
Measurement: gene expression by L1000 assay

Increased expression (250):
RPS4Y1, FCGBP, PRUNE2, TUBB2A, EIF1AY, LTF, SORBS1, FABP7, DES, CEACAM5, GRB7, SYNM, A2M, RARRES1, DIPK1A, APOD, SOX9, TOX3, KDM5D, ACTG2, TFF1, FHL1, CDH1, PADI2, DHDDS,
ANG, HLA-DQA1, LGALS4, RNASE6, S100A7, PLA2G2A, CRYAB, ALDH1A1, F3, CX3CR1, SRPX, SERPINB6, BHLHE41, ATP1A2, AGT, TUBB2B, GSTT1, RTN1, CHRDL1, RNF128, TSPAN8, SELENOW, NEBL, CD200, ETFB,
CRYBG1, FAR2, TIMP4, NID1, LGALS13, ZIC1, SERPINA1, PWP1, SELENOP, CXCL5, GMDS, MAOB, DDX3Y, NDN, PLPP3, OXA1L, PLN, GPM6B, RUBCNL, PLBD1, YBX3, SERPINF1, PGAP3, FGF13, MUC2,
OLFM4, DLK1, PDZK1IP1, TCTA, LYZ, MAN1C1, PTPRN2, LCK, DMD, RAMP1, MYBPC1, CHI3L2, PSMD3, NDUFA9, IGFBP6, COPS7A, TCN1, ABCG2, NAPA, MID1, VSNL1, CEACAM1, SAMM50, SLC4A4, DERA,
AZGP1, COL9A3, PIP5K1B, COBL, H1-0, SERPINB1, MARCHF3, SERPINB9, EEF1A2, GSDMB, KRT20, HEY1, PHLDA2, TMEM255A, PCOLCE2, AHNAK2, QPCT, INSM1, ACTA1, CREB3L1, PDE4DIP, DUSP22, APOC2, CIB2, RELN,
GPX2, EIF5A, NTS, CAMK2N1, TNC, NRN1, FKBP1B, ACTC1, DHRS9, GPR183, MICAL1, LXN, TRAF3IP2, KCNJ2, TGFBR3, TFF3, PYCARD, TBC1D4, GPRC5B, ARHGAP6, TPPP3, TMEM158, MCM5, REG1A, MB,
GATM, ITGA7, MSMB, AFP, MED22, SPINK4, KCNMB1, TSPAN1, TMSB15A, GCNT3, PDE4B, MAF, MEN1, ACOX2, GABRP, RCAN1, SPA17, CD59, S100A10, DPYSL2, S100P, ENO2, TUBB3, NES, COCH,
TPM2, UROD, F2RL1, CHKB, NID2, COX7A1, H2AX, CARD10, PCNA, MCTP1, PIPOX, S100B, NANOG, PITPNC1, EPS8, TUBB4B, MCAM, CHGB, MMP7, FLT3, PLEKHB1, IDO1, APOA2, HEPH, CNN1,
FABP6, STMN2, CLU, CXCL9, STOM, MIA, CSRP2, CETN2, BZW2, SNX10, SNCA, ITIH2, GAP43, ODAM, ADGRG6, ARSL, PROM1, RNF167, STC1, LDB3, TMEM47, LGALS9, MLF2, TXN2, BLNK,
PHB2, FMO2, SLC6A8, ARL4A, IKZF1, RBKS, IL33, FLNC, FGG, SPATS2L, PTN, SPARCL1, C1orf115, ACE2, DPP4, UQCRC2, HILPDA, KRT23, DHRS11, INAVA, CHST7, BMERB1, NXT2, TSPAN4, XRCC6

Decreased expression (249):
XIC, BST2, BLTP2, ESR1, FZD6, COL11A1, DNAJA3, CDH11, WT1, MICAL2, MECOM, COMP, STC2, NBPF10, EXT1, DMTF1, MNAT1, MSLN, NRGN, IGFBP2, RGS13, NOTCH2NLA, KIF14, TRIB3, INHBA,
MYBL1, PXDN, WWC3, SCARB2, COL5A1, ITPR3, ITGBL1, DOCK9, CD55, VTCN1, TXNDC9, CEL, FBXO21, MMP2, BASP1, SGK1, ZNF117, IFITM1, DLG1, MN1, AKAP11, KRT17, IFI30, TIMP1, TASOR2,
PTPN13, ATAD2, SS18, SCUBE2, HECA, TIMM9, NOTCH2, MIR22HG, ABCC4, SNAPC1, RGS4, S100A2, ALCAM, CPB1, FBP1, SLC38A1, PDE10A, SULF1, CD22, TNS3, DPY19L4, RAB32, RNF6, CEP55, DCAF10,
SPDL1, CUX1, H2BC5, NEDD4, NDNF, LRP8, MYH10, FSTL3, UFM1, LYPD1, PAX5, C7, DHRS2, ABHD4, FCN3, SLC35E2B, RIT1, CDKN1C, LIMS1, GAB2, SLIT2, HACD3, TACSTD2, AMIGO2, GCH1,
RBMS1, ANXA3, SLC30A1, TBC1D9, CLIC5, PHTF2, ECHDC1, PPP4R3A, BCAT2, RXRA, TANC2, DUSP7, COL10A1, BEX3, NPC1, KIF20A, GLS, SFTPC, UBE2H, HSPH1, FOXO1, TSC22D1, INPPL1, FGFR2, PDE8A,
MMP11, RAB3GAP2, PTK2, HEG1, PILRB, CCNA2, BAZ2B, TCF21, MEIS1, ELN, MYO1B, HOXD1, CITED2, SIK1, HOXB6, CLDND1, GFRA1, LTBP2, CANX, HOXD3, MMP9, PLAU, PKP4, NKTR, ME2,
ELANE, IL6, NR2F2, AUTS2, TP53BP2, H2BC9, COL4A5, DCPH1, LAPTM4B, SIN3B, CSTB, IDE, MPRIP, EFHD1, BCL6, LOX, SPON1, KRT18, PURA, NAV3, LY6E, NFATC3, DYNLT1, MAP4K4, ENC1,
TRAM1, SLC7A8, ZNF532, TRPS1, SUPT20H, NUAK1, CCNL2, BGN, PTK7, EIF4G1, GOLGA8A, PIKFYVE, BUB1, SLC31A2, PCSK6, MYCBP2, BTBD3, NMD3, CTDSP2, DLX5, FOLR1, MECP2, NFATC4, ARID4A, MTX2,
TBL1X, EIF2S3, RFX5, PARP2, RAB11FIP1, SPAG5, VPREB3, GOLM1, AIM2, PIEZO2, DYNLL1, SMAD5, PANK3, HSPA5, GPR20, CDCA4, ERBB4, UGDH, ZNF467, PLAT, GPR37, FBN1, POLR3K, N4BP2L2, TPBG,
CSGALNACT2, HDGFL3, PPBP, LRRC15, LAMP1, HAUS3, SERPINH1, FUT8, SEMA3C, ZC3HAV1, UBE2E1, UXT, EMP2, LOXL2, ASPM, NOX4, TGDS, DNAJC10, CAPN2, GSTP1, KANK2, PFKFB3, ATP6V1C1, HSPA1A

Gene list: PANK1
pantothenate kinase 1. This gene encodes a member of the pantothenate kinase family. Pantothenate kinases are key regulatory enzymes in the biosynthesis of coenzyme A (CoA). The encoded protein catalyzes the first and rate-limiting enzymatic reaction in CoA biosynthesis and is regulated by CoA through feedback inhibition. Alternatively spliced transcript variants encoding multiple isoforms have been observed for this gene. This gene and an intronic miRNA on the same strand are co-regulated by the tumor suppressor p53 (see PMID 20833636). [provided by RefSeq, Apr 2011] (NCBI Entrez Gene Database, 53354)
Link: https://ncbi.nlm.nih.gov/gene/53354
